Organism: Homo sapiens
Source: Harmonizome dataset Tahoe Therapeutics Tahoe 100M Perturbation Atlas
Set type: drug perturbation
Association: gene-drug perturbation associations by differential expression of gene following drug perturbation
Measurement: gene expression by RNA-seq

Increased expression (100):
FAT1, ASPH, LMO7, ITGA2, MUC17, KRT18, SPTBN1, PSD3, MACF1, EGFR, DSPP, EXT1, PLEC, PITPNC1, HSP90B1, HSPA8, PPP3CA, ERRFI1, SVIL, AFF1, PPP1R15A, MPRIP, SERPINB1, AKAP13, LAMC2,
ITPRID2, SPTAN1, NAB1, GAREM1, MED13, ANTXR2, MYO1E, CRIM1, ZSWIM6, NFAT5, MYO5B, HIVEP2, DYNC1H1, H1-0, ST3GAL1, ATXN1, ANXA1, UNC13B, FLNB, ACTN4, EEF1A1, SLC38A2, MCL1, CLCN3, TCF7L2,
DCBLD2, ATP2B1, EMP1, SLC2A1, CYP3A5, RCOR1, FAM107B, LGR4, WHRN, TBC1D8, LAMA4, SLC5A3, TGFBR3, IQGAP1, CDCP1, PTPRK, PDIA4, HSP90AB1, TEAD1, HNRNPA1, TNFRSF21, CEACAM5, GLS2, MBNL2, SAMD4A,
MARCHF3, JARID2, MYH9, PARD3B, RALGPS2, HDLBP, GREB1L, ARHGAP42, NEBL, KRT8, RORA, APLP2, TMSB4X, SIK3, SOX9, SLC1A1, ARHGAP21, GOLGB1, RAPGEF2, PDE4D, MBNL1, ASAP2, KLF5, BACE2, FOSB

Decreased expression (100):
- PTMA (prothymosin alpha)
- NPSR1 (neuropeptide S receptor 1)
- GAPDH (glyceraldehyde-3-phosphate dehydrogenase)
- RPS6 (ribosomal protein S6)
- TPT1 (tumor protein, translationally-controlled 1)
- TMSB10 (thymosin beta 10)
- GPHN (gephyrin)
- RPL35A (ribosomal protein L35a)
- RPLP1 (ribosomal protein lateral stalk subunit P1)
- VCL (vinculin)
- RPS8 (ribosomal protein S8)
- RPS24 (ribosomal protein S24)
- RPL34 (ribosomal protein L34)
- MUC6 (mucin 6, oligomeric mucus/gel-forming (gene/pseudogene))
- RPLP2 (ribosomal protein lateral stalk subunit P2)
- MDM2 (MDM2 proto-oncogene)
- RPL9 (ribosomal protein L9)
- ACTG1 (actin gamma 1)
- RPL37A (ribosomal protein L37a)
- GOLGA4 (golgin A4)
- RPL23 (ribosomal protein L23)
- TNS4 (tensin 4)
- RPS29 (ribosomal protein S29)
- RPS3 (ribosomal protein S3)
- ITPR2 (inositol 1,4,5-trisphosphate receptor type 2)
- EPCAM (epithelial cell adhesion molecule)
- FTH1 (ferritin heavy chain 1)
- RPS27A (ribosomal protein S27a)
- SCD (stearoyl-CoA desaturase)
- PNISR (PNN interacting serine and arginine rich protein)
- RNF43 (ring finger protein 43)
- RPS19 (ribosomal protein S19)
- RPS13 (ribosomal protein S13)
- FTL (ferritin light chain)
- RPL31 (ribosomal protein L31)
- RPS23 (ribosomal protein S23)
- IER3 (immediate early response 3)
- NALF1 (NALCN channel auxiliary factor 1)
- RPL36 (ribosomal protein L36)
- RPL7A (ribosomal protein L7a)
- NFIA (nuclear factor I A)
- ATP1B1 (ATPase Na+/K+ transporting subunit beta 1)
- ALCAM (activated leukocyte cell adhesion molecule)
- RPL5 (ribosomal protein L5)
- GCC2 (GRIP and coiled-coil domain containing 2)
- RPL11 (ribosomal protein L11)
- KPNB1 (karyopherin subunit beta 1)
- RPS21 (ribosomal protein S21)
- RPL26 (ribosomal protein L26)
- EIF5B (eukaryotic translation initiation factor 5B)
- HSPD1 (heat shock protein family D (Hsp60) member 1)
- RPL12 (ribosomal protein L12)
- RPL38 (ribosomal protein L38)
- RPL8 (ribosomal protein L8)
- INSIG1 (insulin induced gene 1)
- PTPRR (protein tyrosine phosphatase receptor type R)
- MUC5AC (mucin 5AC, oligomeric mucus/gel-forming)
- LOC102724023 (glutamine amidotransferase class 1 domain containing 3B)
- RBM25 (RNA binding motif protein 25)
- HSP90AA1 (heat shock protein 90 alpha family class A member 1)
- RPS25 (ribosomal protein S25)
- RPLP0 (ribosomal protein lateral stalk subunit P0)
- SLC7A11 (solute carrier family 7 member 11)
- HNRNPH1 (heterogeneous nuclear ribonucleoprotein H1)
- HMGB1 (high mobility group box 1)
- RBPJ (recombination signal binding protein for immunoglobulin kappa J region)
- UQCRB (ubiquinol-cytochrome c reductase binding protein)
- VDAC1 (voltage dependent anion channel 1)
- DEK (DEK proto-oncogene)
- TRIM2 (tripartite motif containing 2)
- AGR2 (anterior gradient 2, protein disulphide isomerase family member)
- IMMP2L (inner mitochondrial membrane peptidase subunit 2)
- ATP5F1B (ATP synthase F1 subunit beta)
- RPL28 (ribosomal protein L28)
- GNAS (GNAS complex locus)
- WDR45B (WD repeat domain 45B)
- FDPS (farnesyl diphosphate synthase)
- BCKDHB (branched chain keto acid dehydrogenase E1 subunit beta)
- SETD5 (SET domain containing 5)
- EGR1 (early growth response 1)
- IARS1 (isoleucyl-tRNA synthetase 1)
- RPS14 (ribosomal protein S14)
- HSD17B12 (hydroxysteroid 17-beta dehydrogenase 12)
- RPL13A (ribosomal protein L13a)
- TAF1D (TATA-box binding protein associated factor, RNA polymerase I subunit D)
- RPL37 (ribosomal protein L37)
- RPS11 (ribosomal protein S11)
- NAP1L1 (nucleosome assembly protein 1 like 1)
- SLC25A3 (solute carrier family 25 member 3)
- LUC7L3 (LUC7 like 3 pre-mRNA splicing factor)
- DLG1 (discs large MAGUK scaffold protein 1)
- SLC25A5 (solute carrier family 25 member 5)
- B2M (beta-2-microglobulin)
- CACNB2 (calcium voltage-gated channel auxiliary subunit beta 2)
- RPL27A (ribosomal protein L27a)
- TFF3 (trefoil factor 3)
- NCOR1 (nuclear receptor corepressor 1)
- MLEC (malectin)
- RPS16 (ribosomal protein S16)
- WSB1 (WD repeat and SOCS box containing 1)

Set: Dabrafenib_LS 180
Dabrafenib perturbation in LS 180 cell line (Tahoe Therapeutics)
